Gene set: RAD50
Species: Homo sapiens
Database: Harmonizome dataset CM4AI KOLF21J CRISPRi Gene Perturbation Atlas
Description: RAD50 homolog (S. cerevisiae). The protein encoded by this gene is highly similar to Saccharomyces cerevisiae Rad50, a protein involved in DNA double-strand break repair. This protein forms a complex with MRE11 and NBS1. The protein complex binds to DNA and displays numerous enzymatic activities that are required for nonhomologous joining of DNA ends. This protein, cooperating with its partners, is important for DNA double-strand break repair, cell cycle checkpoint activation, telomere maintenance, and meiotic recombination. Knockout studies of the mouse homolog suggest this gene is essential for cell growth and viability. Mutations in this gene are the cause of Nijmegen breakage syndrome-like disorder.[provided by RefSeq, Apr 2010] (NCBI Entrez Gene Database, 10111)
Set type: gene perturbation
Association: gene-gene perturbation associations by differential expression of gene A following perturbation of gene B
Measurement: gene expression by RNA-seq

Increased expression (294):
RGS9BP, MS4A4E, SLC26A1, CTRL, ALOX15, PLIN4, PRICKLE4, TMEM176B, GLUD2, PDYN, TMEM244, SSTR1, AIFM3, PTH2, LRG1, COLEC10, WDR87, ERAS, FPR1, ARHGDIG, NTRK2, PLVAP, FOLR1, LDHD, CST11,
ENPP3, AGTR1, CFAP74, ZACN, CYB5R1, FGD2, GABRA6, GABRA4, IGFL4, SHISA7, GLRA3, RGPD6, KCNE2, CD69, CPB2, TTLL8, CHL1, DLX4, PLK5, TCP11, ADAT3, MUC22, HCST, PRODH, TAS2R1,
TNFSF10, C19orf67, FCRL5, GPR26, ALPK2, C12orf71, C11orf87, CXCL2, HAS1, LCOR, F7, PTGER4, GNAT3, KRT78, PTTG2, DNAAF19, KY, PROP1, C2orf72, CLDN14, CLDN16, DNAAF1, OR2T8, POM121L2, FRG2C,
FMO2, CEACAM6, SLC2A7, TMPRSS4, PROC, OTOS, HAO1, ADAMTSL4-AS2, LIPT2-AS1, NHERF4, LOC124903233, INSYN1, H3-7, TMEM272, CIBAR2, DYNLT4, KASH5, PLAAT4, SMIM41, ALPG, ANGPTL8, DOK7, MYL10, ZAN, TLR3,
ULBP3, MEOX2, LIX1, GOLGA6L4, DAO, CSNK2A2IP, ZNF280A, LTBP2, TLE6, ARL5C, IFIT1, ACTL8, C1QL4, CDSN, SPATA25, HTR3B, PRDM6, RNF183, LRRN4CL, COX8C, WNT9B, GPR85, VCX3A, VCX3B, PGA5,
C7, ALG10B, PGLYRP1, ATP13A4, GAL3ST2, SCML4, TIGD3, FAM163A, KLF2, KLF5, CAMK2B, GOLGA6C, ADAM2, HPX, TMEM204, SLC6A12, SLC6A13, ALDH3B1, HSPA1L, KRT222, CLRN2, CCDC154, TMEM132D, CLIC5, MYO3B,
CLDN34, CST1, TNR, GSTT2B, LYG2, ZDHHC11B, PIH1D2, FAM50B, CRYBB3, MAB21L1, RANBP3L, FAM209A, SERPINB8, PCDH20, GBX2, PLA2G5, EOMES, TEX29, SLC17A3, BTG4, BHLHA15, GOLGA8M, RIIAD1, RAD9B, CFB,
RASA4, MOG, CD28, VWA3B, KCNN4, SST, ITGA10, PLCL1, ARL13A, MORN5, GDPD4, MAGED4B, NTN5, PRSS33, IP6K3, ATP10B, ART4, ENDOU, ALDH1A1, FAM181B, A1CF, TMEM45B, SP6, RBP4, LAMP3,
CLCN1, LGALS2, LCP2, OR11G2, IFNK, NMUR1, EVPL, PSD2, GRM2, PITX3, ISLR2, APOA1, PRAP1, FGF9, CD226, SLC10A2, KIAA1755, SLITRK1, AVP, TAS2R13, TSPAN32, CPO, ACKR2, HSPB7, GBA3,
STAB2, POU3F2, B3GNT8, MORC1, MPO, EMP3, CD300A, EMILIN1, PLCXD3, GPX2, FHIT, MXI1, RAD23B, SAMD3, CACNA2D3, GCHFR, PEX2, SPDYE6, TACC3, CWC15, CARD8, TMEM17, COQ10B, CNN2, TMEM216,
MGAM, C2CD2, RNASEL, NBEA, ZFAND5, PRSS3, GOLGA2, ID4, PROS1, CYTL1, SPATA20, PLPP1, TBXAS1, GTF3C3, SAC3D1, RXRA, CCDC88C, CLDN3, SLC35B3, PSENEN, AP4S1, NDUFA11, ZNF385D, ZNF217, PHACTR1,
PINK1, GAL3ST3, ZNF608, LMCD1, LRRC58, MON1B, PRC1, CHMP7, SGK1, FBXO44, ADARB1, PKIG, ANK2, COX8A, NKAIN3, AGFG1, GMCL1, KLHL8, MKKS

Decreased expression (137):
C16orf54, FSD2, SSUH2, RSPO2, SYCP3, KCNJ4, CFAP36, NLRC3, OSBPL2, TMEM171, SPINK2, CARD14, UPK3A, OAZ3, ALDH1L1, CNBD2, RUMY2, SMG7, ALLC, DGAT2, TMEM221, HMX2, VCX, NPTX1, CHGA,
SHD, BIRC3, TAL2, ITLN2, GJA9, TCIRG1, GNAI2, SPATA22, LMNTD2, FKBP6, TYR, HLA-F, SLC22A1, SERPINB4, EIF4B, TMOD4, MISP3, CIAO2A, VEGFD, RIBC2, HNRNPLL, TMEM200B, COL17A1, SERPINI2, FPGT,
TSGA10IP, OR2A14, COL9A2, EPHA1, RNF207, STRIT1, RGS4, FAM78A, TCERG1, SUDS3, PSMA7, GADD45B, DNAJC16, METTL24, UQCRHL, SLC29A4, MTCP1, STMN2, RIMS2, KLHDC2, H4C3, TICAM2, POLQ, CTU2, METTL14,
DPH6, AK6, POLR1D, RNPC3, TARDBP, APEH, SNRPD1, IKBKE, TOMM40L, NR6A1, DMAC2L, DSN1, BCS1L, B3GAT3, H4C16, TENT4A, POLDIP2, ACTG2, CPNE5, ZNF408, C20orf203, NOL4, ZNF658, KCP, PAOX,
AHRR, PAQR3, SLC2A4RG, VIPR1, SLC22A5, CHRNB1, CREBL2, PIK3R1, FGF13, TMEM248, STUB1, ZGPAT, TBC1D12, MRPL45, TEAD3, TAC1, ZNF250, HNRNPR, FSTL1, CAPN7, GUCY1B1, FAM13B, MAPKBP1, BUD23, ZDHHC8,
AATF, ZNF302, PLA2G4A, CNIH1, SRD5A3, SEL1L3, TRIM4, UBE2T, ENSA, EFHC1, PREB, SHMT1
